Organism: Homo sapiens
Source: Enrichr library LINCS L1000 Chem Pert
Set type: genes differentially expressed after treatment with a drug or compound
Resource: https://clue.io/

Up-regulated or higher (19):
ADRA1A, BBS4, DTNA, HAVCR1, IL16, KAT8, MAP2K2, MCFD2, MEIS3P1, MT1G, MTMR7, NBR1, NCR3, NPAS2, NR4A1, NRG1, OGFOD1, TAF6, WASHC3

Down-regulated or lower (23):
DLEC1, CPS1, FUBP1, PIN1, CPNE6, FXR1, CASP2, ARRB2, CHD7, DYNC2LI1, NALF2, PUM2, BACE2, ESRRA, PRKAR1B, MTCL1, CD33, PPP1R7, FAM222B, HCG4, CPS1-IT1, BLVRA, CENPM

Set: CPC015 ASC 24H-temefos-10.0
